Set: TNIK knockdown 96h A549
Species: Homo sapiens
Database: Enrichr library L1000 Kinase and GPCR Perturbations
Set type: genes differentially expressed after knockdown, knockout, mutation or overexpression of the named gene
Resource: https://clue.io/

Up-regulated or higher (300):
TUT1, ZFP36L1, TLX1, NOL7, MMP27, KRT35, PMS2P2, ZNF76, CERS4, GNA13, CCAR2, USP34, ADGRG3, NAT8B, DCUN1D2, CACFD1, CEP350, FRMPD1, PSMD5, IKBKB, ABCD2, NEU2, ZFAND3, BTN2A1, GSTCD,
EXOC5, CDC16, ADGRE3, ADCY9, STIMATE, ADGRB1, ZER1, PDCD6, OSGIN2, CNNM2, SSTR2, DDX51, BBS1, GALNT3, SAMD4B, GNPTAB, ZNF136, TPPP3, TMEM8B, DTNB, GRK4, GOLGB1, FOLH1, RARA, POM121,
GC, KIAA0319L, KLHL29, KCNA10, THRA, CASP2, TBC1D30, PNO1, HLA-DRB4, KRT19P2, CSTPP1, SULT1E1, RBL2, SCIN, MSH3, CNOT6, MED18, IMPG2, CAMKK2, EVI5, LOC729164, FAM66D, FAAP100, PPP5C, DCAF10,
NDFIP1, POM121L2, MCM3AP, IL3RA, SEPTIN9, KCNE5, SLC2A11, NCF4, MAPK8, MTUS1, SULT4A1, PLA2G2E, MYL5, SLC6A11, AGBL5, GDF11, MRPS11, ARPC3, KCNF1, ZNF710, PPP1R9A, PPWD1, EEA1, SDC2, MEG3,
LYPLA2P1, PRX, FNBP1L, BFSP2, SEPTIN6, MBOAT7, RTN1, SRP14, LOC441204, MYL9, HMGCS1, WDR25, BCAP29, IDUA, P2RX6, PHLPP1, TMEM74B, CALD1, FXR1, HLA-G, CALCRL, PRR15L, S1PR2, NECTIN2, ZFHX2,
FKBP6, MYH13, BFAR, IVD, LRRC3, BMPR2, MAPK11, MZF1, TEDAR, ONECUT1, NR2F6, PPP2CB, XPNPEP3, SPIN1, MRTFA, RPS6KB1, GPR4, DYRK1B, SH2B1, CROCC, PPP1R26, ARID5A, KANSL3, MYCL, SUZ12P1,
FUBP1, DKFZP586I1420, UCP1, ABCC1, ZNF232, PXMP2, RAB27A, TAS2R14, OR2F1, IFT22, TRAPPC2, LILRB2, QKI, CBX8, ZBTB3, CSPP1, HSD17B1, CHST8, DYSF, CELF1, NEUROG1, SHH, N4BP2L2-IT2, ZNF839, PKNOX1,
SLC22A7, CDK13, ODF1, LOC100134713, PSMD12, ZNF205, SSX1, ULBP1, LOC100130741, GLI2, CABP5, GP6, TNFRSF10D, GBP2, C2orf68, OBSL1, CFAP46, HNRNPH1, TCEAL1, TRPM3, IFNB1, ARL3, PTPRN2, ARSD, ZNF205-AS1,
COL10A1, TBXT, MTUS2, POFUT2, RASSF4, MOCS3, DLX4, DUX4L8, CSNK1D, HHLA2, CYC1, CA5BP1, ZNRF4, PDX1, FSCN2, SLC39A9, TXNIP, CCDC40, RREB1, NUDT6, KHDC4, PICK1, INTS7, MPST, DLK2,
TTLL5, ASMTL-AS1, HPCA, CCHCR1, HTR4, CCZ1, MMP11, QTGAL, EWSR1, ZNF329, RBM12B, NR4A1, ZSCAN32, AKAP17A, KNOP1, BPY2, HPS6, APCS, HRK, ST7L, DIRAS2, SMYD3, CHRNA10, USP46, BRSK2,
FLII, COLQ, DDR1-DT, HSPA12A, BCAT2, FER1L4, LPCAT3, H2AC15, NPHP4, PKLR, TTLL7, DSTYK, NTN1, MRPL16, VAV2, COL18A1, SLC24A1, DMXL2, RFX2, MYCNOS, ADH5, ANGPTL7, MTNR1A, SUPT7L, TNKS,
PLXNA2, AKAP9, MBTD1, ETS1, INSRR, ATP8B1, CCDC57, BRME1, ZBTB22, PIGQ, ARHGEF10L, DUT, ADAMTS7, TTC39A, MBL1P, CTRL, CASS4, TMSB4Y, FAM114A1, PKD2L2, LOXL2, ERN1, IFT27, PLCE1, PIH1D1

Down-regulated or lower (300):
AAR2, ABHD2, ABI2, ABTB2, ACADL, ACADVL, ACRV1, ACTR8, ADAM20, AGO3, AMPD3, ANXA1, ANXA11, ANXA2, AQP2, ARAP1, ARMC6, ATP5MC2, ATP6V0E1, ATP8B2, BAG6, BNIP1, BORA, BRCC3, C10orf88,
C19orf53, C1orf159, CACNG5, CACYBP, CALCA, CBLB, CCDC47, CCDC85B, CCDC93, CCN2, CCT5, CD226, CD320, CD47, CDCP1, CDK5, CDKN2C, CENPM, CIITA, CLEC2D, CNOT1, COQ3, CORO7, CORT, CPS1-IT1,
CRY2, CTDNEP1, CTSL, CUL2, CWF19L1, DDX3Y, DDX47, DERA, DLG4, DLL3, DOCK5, DPYSL4, DSN1, DUS4L, EEF1A2, EI24, EIF1AY, EIF2B1, EIF2B3, EIF4B, ELK4, EML3, ENSA, ENTPD2, ENTPD6,
EXOSC2, FASTK, FAU, FIS1, FLT3LG, FOXB1, FTH1P5, FZR1, G6PD, GCDH, GCN1, GDAP1L1, GEMIN2, GINS3, GJA1, GLP1R, GLRA1, GMEB1, GOLGA3, GPATCH3, GPX4, GRM8, GSK3A, GSTM1, GTF2H1,
HCFC1, HDGF, HIF3A, HIVEP3, HNRNPUL2, HOXA7, HSPA9, HTR1F, HTR6, HTR7P1, ICA1, IDH1, IGHG1, IKBKG, IKZF3, IL17RC, IL24, IL4, IMPDH2, KARS1, KAT8, KBTBD4, KCNA2, KCNQ4, KIR2DL5A,
KLHL7, KRT81, KRT8P12, LOC100127972, LRRC42, LRRC8B, LRRC8E, LSM12, LTB, LY6D, MATK, MCM10, MCPH1, MED4, MED8, MEOX2, MEPE, MET, METTL5, MICU1, MKKS, MSL2, MTHFR, MVK, MYO19,
NABP1, NAGPA, NCAPH, NDUFA2, NDUFA9, NIPBL, NMB, NOC4L, NOP2, NPHS1, NPHS2, NPTX2, NRF1, NRP2, NTRK2, NTSR1, NUBP2, NUCKS1, OLFML3, OR10C1, P3H1, PAK4, PAX9, PCBP1, PDZRN3,
PEG10, PEX13, PFDN2, PFN1, PHOX2A, PHOX2B, PNPLA2, POU2F1, POU6F1, PPIB, PPP2R5A, PPP3CB, PRKY, PSMA2, PSMA5, PSMD11, PSMG2, PUM3, RAD51AP1, RAN, RBM19, RBM39, RBM4B, RCE1, RER1,
RFC4, RFPL2, RGCC, RND3, RPL23A, RPL41, RPLP2, RPN1, RPS16, RPS2, RPS21, RPS23, RPS29, RPS7, RRAGB, RRP15, S100A6, SAV1, SC5D, SCAND2P, SCGB1D2, SCGB2A1, SDC1, SDHA, SEC22A,
SEMA4F, SEPTIN7, SERGEF, SERPINB4, SESN1, SFI1, SH3GL1, SHPK, SIPA1, SLC27A5, SLC35F6, SLC38A1, SLC49A3, SLC52A2, SLC7A5, SLIT3, SMARCD1, SMYD5, SNRPA1, SNTB2, SOX9, SP100, SPTBN2, SQSTM1, SRRM1,
SSR2, STOML2, SUN2, SYMPK, SYT5, TAF1A, TBL2, TCTN3, TIMP1, TKT, TM2D3, TMCC2, TMEM135, TMPRSS11D, TMSB10, TNFRSF21, TNIP3, TNPO2, TNS2, TRAF2, TRAV8-3, TRIM21, TRIO, TSC2, TSPO2,
TTC27, TTC33, TTTY14, TUBA4A, TUBB3, TXNDC9, UBA6, USP15, USP47, UTP25, UTY, VIPAS39, VRK2, WDR18, WDR3, WRN, XPO4, ZBTB25, ZDHHC24, ZNF212, ZNF35, ZNF410, ZNF586, ZNF613, ZNF614
